Gene list: GENES_CORRELATED_WITH_RHEB_DEPENDENCY
Species: Homo sapiens
Database: MSigDB 2026.2.Hs, computational perturbation signatures
Description: Genes correlated with the sensitivity to CRISPR knockdown of gene RHEB. The procedure to generate this gene set is as follows: we began by generating a CRISPR sensitivity vector using the negative relative cell viability readouts from the DepMap CRISPR screen (release 25Q3, Broad Institute) for gene RHEB. We aligned this dependency data with DepMap global mRNA expression data (CCLE mRNA, release 25Q3), retaining only the 1,106 cell lines present in both datasets. The overlapping samples were randomly partitioned into a Training Set (66%) and a Test Set (34%). Using an information-theoretic association metric, we quantified the association between the CRISPR dependency target and the mRNA expression of every gene in the training set. This process ranked genes based on how closely their expression aligned with the specific gene RHEB CRISPR dependency. Subsequently, we performed a gene set optimization procedure. Using varying numbers of the top-ranked genes we constructed candidate gene signatures. We then computed the association of their ssGSEA-derived enrichment scores against the CRISPR target, and identified the gene set size that maximized the association score in the training data. This procedure defined the final genetic perturbation-based gene set for gene RHEB. Finally, we validated the gene set against the target in the test set to ensure it exceeded a minimum association threshold (0.20).

Members (125):
GRAMD2B, ABCC3, COL5A1, HSPB3, TGFBI, TFPI, KITLG, THBS1, ABLIM3, MECOM, RHBDL2, ITPRIPL2, CTNND1, SPTLC3, GJA1, ERBB2, RRAS, TPD52L1, BMP1, MATN2, LRP11, SLC2A12, SLC16A12, PSCA, CMKLR2,
VASN, MYZAP, COL12A1, TMEM47, MATN3, ASPH, ME1, ZNFX1, NPY4R, UEVLD, RAET1G, AKR1C3, SLC38A4, LRP1, SUMF1, PPP1R3G, SNCG, FAM114A1, RHOC, AKR1C2, EPB41L1, STEAP2, GJA9, VCL, CFAP300,
CLU, HIBADH, EHD2, ITGB5, RIN2, LUM, KDELR2, ITGB1, ERLIN2, MANBAL, KIAA1217, ADAM9, EPHB2, HRCT1, SRPX2, TGFB2, SMAD6, AMIGO2, STEAP3, C1GALT1C1, P3H2, TMBIM1, MEGF6, CAMK2N1, TBC1D8B,
TRIM16, FKBP9, SLC17A5, LMO7, IL13RA1, FSTL3, FAP, ATP8B1, SH2D4A, ECHDC2, CD151, CTSD, OPN3, PLA2R1, PDGFC, PLCD3, TLCD2, PDK4, THRB, EPHA2, SCARA3, PTGR1, CREB3L1, MARCKS, COL1A1,
MYOF, DSTN, GASK1B, TSKU, SGMS2, ALDH3B1, RDH10, EPHX1, DCBLD1, DAB2, NTN4, LIMA1, LASP1, FANK1, HNMT, NEK11, CCDC80, RASSF9, CTSA, PRR5L, RRBP1, ZDHHC7, CFB, AKR1C1, DRD1
